Organism: Homo sapiens
Source: Harmonizome dataset Tahoe Therapeutics Tahoe 100M Perturbation Atlas
Set type: drug perturbation
Association: gene-drug perturbation associations by differential expression of gene following drug perturbation
Measurement: gene expression by RNA-seq

Increased expression (100):
NLGN1 DCBLD2 SEMA3A HSP90AA1 P4HB OLR1 PFN1 SCD YBX3 PCDH7 DST MKI67 EGR1 PDGFC EIF4G1 ERO1A SEMA3C MAP1B MMP12 HSP90AB1 HMGA2 CENPF CUBN HMGA1 AKAP12
BIRC3 PDE4D ITGA2 EIF4G2 LRRTM4 SMURF2 P3H2 DLC1 SERPINB2 NR5A2 KLF6 BMPR2 TPM3 KCNQ5 RPS6 RASAL2 PTMS HSPD1 TFPI TMEM41B TPI1 IMMP2L SNCA RPS2 BCHE
MARCHF4 NACA PTPRZ1 HSPA8 CELF2 PHLDA1 PDIA6 JMJD1C EZR RPL12 BNIP3L MAP4 DSG2 SRGAP1 TMSB10 SLC25A6 ITGBL1 DPYD PSMA7 CCDC88A LRMDA IGF2BP2 ANXA1 RPS19 ETV6
S100A11 MYADM ERRFI1 FASN HNRNPA1 CALR EXOC4 EGFR MACF1 CMIP TXNRD1 MTHFD2 ANK2 RIMS2 KIF18B YBX1 RPS26 IPO7 PRDX1 RPS12 EFNA5 PARD3B EIF2AK2 PCBP1 EEF1A1

Decreased expression (100):
GAPDH, RPS27A, AREG, VIM, UBC, PTMA, EIF4A2, AHNAK, TPT1, PCBP2, HNRNPH1, MYL12A, PTGES3, KDM3A, BIRC6, ATP5F1B, MARCHF6, ACTG1, PABPC1, SLC2A3, EIF1, HNRNPA2B1, USP34, POLR2A, PPP6R3,
FBXO11, RAB1A, INTS6, CALM2, LRRC23, RPS24, RPL38, SPDYA, GSK3B, MED13, VDAC1, NF1, NDUFV2, MYL12B, CXADR, FXR1, CPOX, NPM1, RRM2, VPS8, ZBTB20, RPS11, EEF2, RPS13, KHDRBS1,
TRMT112, ASPH, MED13L, FUS, PCNP, ZNF292, AKT3, WDR45B, ECT2, RPS29, TFG, SBNO1, RBPJ, DKK1, ITGB1, SLC38A2, TRA2B, CEP192, CHCHD2, ZNF638, ADIPOR2, WDR26, ARL6IP1, NCOA1, AXIN2,
SEC31A, PPP1CB, CCT8, VAPA, TTC3, ANKHD1, ZNF207, RYK, EIF4A1, AP3B1, RAPGEF6, SMC4, TAF15, SMARCC1, ARHGAP12, REV3L, TBL1XR1, CAVIN1, RPS23, BRWD1, KPNB1, P4HA1, RPS15, RPL31, ELP4

Gene list: Larotrectinib_A-427
Larotrectinib perturbation in A-427 cell line (Tahoe Therapeutics)
